Gene list: Chromatin-Lamin B1 Integrity Architecture GSE124409 1
Species: Homo sapiens
Database: Enrichr library RNAseq Automatic GEO Signatures Human
Study: GSE124409
Set type: genes differentially expressed between conditions of a GEO RNA-seq study

Up-regulated or higher (250):
MLXIPL, MAN2C1, SGSM2, H1-2, ASNS, KIF7, CREG1, PKD1, RBMX2, MNT, CAMTA2, RP11-958N24.1, KCNK15, NOMO2, SLC1A5, YJEFN3, CSRNP2, ABCB6, PLXNB3, NLRP1, PHGDH, COL6A1, ZNF280C, UTP14A, CBR1,
HMGN5, PDE4A, RABEPK, NPIPB3, AIMP2, NPIPA1, MAMDC4, LENG8, ZNF598, GPSM1, ZACN, GAA, TSPAN3, E2F4, IGFBP3, KLHDC7A, DDR2, CAMKK1, VPS9D1, CARD14, PSPH, ESPN, HDAC10, RBCK1, CCDC137,
PKD1P6, SNHG32, OSBPL5, WNT10B, PER1, KLC2, EME2, GADD45A, SVEP1, LGALS3BP, MYO1C, SMARCA1, MAP1B, TACSTD2, KCTD15, MPDU1, SDC1, ZNF276, SHMT2, P2RX5, TBX1, HOXB9, RAB3IL1, DUSP23, RASL10B,
COMT, ABR, TRIML2, MTHFD2, CIRBP, EVPL, MFGE8, ELP5, USP36, CARS1, CSF2RA, CCDC57, INHBE, TSR3, ANKRD11, AC138969.4, MAPK11, CPNE7, CH17-5A7.1, FAAP100, PCED1A, SARS1, GPT2, NOL4L, IGFBP4,
PSAT1, SENP3, ZDHHC9, NUPR1, GLOD4, TNS2, LRRC75A, OXLD1, GPNMB, PLEKHG4, PABIR2, STC2, PCK2, OCRL, CPZ, CLMN, SLC6A8, SESN2, PTGS1, RRP12, AIFM1, PRLR, RPAIN, RP11-55J15.2, SPECC1,
RIPOR1, CD70, FBXO17, C4A, ALPK2, PABPC1L, C1S, NBEAL2, CDK5RAP3, PCOLCE, DPP7, TMEM9, S100P, MAPK12, NIBAN1, TXNIP, CALCOCO2, NDUFAF8, EIF1, BP-21264C1.1, CBS, CLGN, KLHDC7B, SLC38A10, DLG3,
MAN2A2, CBX4, PHKA1, EDA2R, CHPF, IDUA, PYCR1, RP11-1212A22.4, FUT6, TCIRG1, MTRNR2L1, ALDH2, HSBP1L1, EMC6, KDM6B, GARS1, ULK3, SCNN1A, ALPI, CYB561, PSAP, PFDN2, FAS, TRIB3, MARS1,
BRINP1, LONP1, MROH6, HHIPL2, THBS3, FAM131C, CSK, MSLN, SLC3A2, AARS1, DYNLL2, C4B, NPIPB5, MIF4GD, ARRDC4, CCPG1, PRKAR1B, PPP1R9B, TMC6, AJUBA, SYT13, ZNF783, ATXN2L, ZNF768, PLEKHS1,
ELF4, NRSN2, NAPRT, RP4-800G7.2, SH3KBP1, CA11, ADM2, CHAC1, PKD1P1, QSOX1, IL20RB, CCL2, WDR45, SLC7A5, GYPC, EGFL7, RTL8A, ZMAT3, FKBP10, FADS3, MYBBP1A, AIF1L, RHBDL1, CDIP1, GLMP,
HES7, PILRB, HYOU1, NFE2L1, CCNB1IP1, H1-0, MAGEF1, PPFIBP2, BCAM, C1R, CEBPG, NGRN, SMARCD3, STUB1, CITED4, SRC, SLC1A4, MID1IP1, CXCL16, GABARAP, COMTD1, ANP32A, CDC42EP1, RHBDF2, MTRNR2L8

Down-regulated or lower (250):
GFPT2, MACF1, DSP, TUSC3, LYPD3, MAP3K9, COL4A2, BHLHE40, KIF20A, CDK14, ADAM9, AMIGO2, HSP90AA1, HERC5, MORF4L2, EPS8, VASH1, ZFP57, LOXL2, CDH13, UNC5B, MALT1, PTK7, SNTB1, LTBP1,
LUM, MYO1G, PLS3, VCL, HMGCS1, CPLANE1, NTSR1, CPM, LIMS1, SERPINE1, NREP, CDKN2B, GINS4, IER3, ZC3HAV1, FRS2, PDZD2, BCAR3, PTGES, SLC39A14, UNC13B, CXXC5, ZNF91, ITGA2, GRAMD2B,
KTN1, DOCK5, MKI67, GNPTAB, KDM1A, FA2H, ACTN1, TNPO1, ONECUT2, VCP, HGSNAT, PODXL, LGALS3, ASH2L, FN1, SDCBP, DIP2B, CLSPN, VIPR1, ZDHHC2, FUT8, UBE2A, CUL4B, RPS14, TGM2,
ZNF385A, PLXNA2, CCAR2, TNFRSF21, SH3GL2, EIF5, GREB1L, GNE, TNFAIP3, SSTR1, BMP1, CAT, NPAS2, S100A2, HMGCR, F2R, FAM78A, PFKFB4, ATP6V1B2, AP3B1, ACSL4, PHLDB2, AKR1C3, PTGER4, LDLR,
LMNB1, PIK3R3, RASSF5, CD24, CHMP7, CD82, DENND4C, STAG2, EIF4B, RIGI, FERMT2, HERC3, ITGA1, TENT5A, COL5A1, SERPINB5, STARD4, RPS6, PRKAR2A, MBNL3, PBK, FMR1, PGRMC1, SLC25A5, FDFT1,
MTSS1, COL16A1, NSD3, HOOK3, VDAC3, OLFM1, OASL, CCDC25, SESTD1, RRM2, AKAP12, DPYSL3, TINCR, MAOB, CDCA2, PALM2AKAP2, GOLGA7, DHCR7, SAMD9, IDI1, CXCR4, KAT6A, BDP1, LDHA, IRAK2,
ACAT2, IFI44, DUSP4, CYTH1, MYL6, FOXE1, C1GALT1C1, NFKBIA, IFIT3, PTP4A2, DCN, MECOM, CCNE2, TUBB4B, TUBA1B, FAM111B, CARD6, DHFR, DNAJA1, DDX60, BNIP3L, ATP11C, XPO7, SLC12A3, GPRC5A,
SPRY2, SCD, FZD10, TACC1, COL12A1, NID2, MSC, ERMP1, RPL15, TMOD1, PGAP4, DDX60L, CYP51A1, DHX9, SLC39A10, DAAM1, CPEB4, S100A4, RARRES1, RPL39, DPYSL2, PPP2R2A, FNTA, CNN3, GALNT1,
SCARA5, F2RL1, FGFR1, GLP2R, CCNB1, ERG28, TBX3, PRR15, TPM4, IGF2BP1, ZBTB33, PDE3A, SYNE2, SQLE, ARHGAP18, INSIG1, ACO1, CAP1, DOCK11, DHCR24, HSPA8, CNOT7, ERI1, CDK6, SEC23A,
AKR1B1, MTMR9, MMP16, KANK1, PLEKHA2, UBR4, KCTD9, SARAF, THOC2, MVK, DST, EDN1, AMMECR1, COL4A1, MYO10, ATP1B3, HSD17B4, YBX1, CENPI, PPARG, EREG, ALCAM, CAVIN1, MSMO1, TTLL5
